Diflunisal-207 mg/kg in Corn Oil-Rat-Kidney-1d
Rattus norvegicus, Enrichr library DrugMatrix

Set type: genes differentially expressed in rat or human cells and tissues after a compound
Resource: https://ntp.niehs.nih.gov/drugmatrix/

Up-regulated or higher (321):
Chst10, Popdc2, Rpl10, Zfp469, Havcr1, Inhbe, Capn15, Kti12, Ccl6, Nupr1, Lyz2, Vps51, Herpud1, Hp, Ednrb, Tacr1, Ctss, Cyp2e1, Ubqln1, Plpbp, Sert1, Jun, Araf, Acaa1b, Tgif1,
Ephx1, Tollip, Ldha, Nat8f3, Jam2, Ndufb8, Baat, S100a9, Psat1, Slc22a7, Litaf, Pex11a, Pxmp4, Slc25a25, Arf4, Hrg, Cxcl10, Mgst1, Ankrd13c, Kctd1, Acyp1, Slpi, Ggh, Gsta3, Rpsa,
Apoe, Pdk4, Ibsp, UGT1A6, Rida, RGD1564906, Slc22a12, Gpx3, Slc25a30, Gstt3, Bcap31, Adtrp, Hexa, Gda, Ddit4l, Banf1, Ugp2, Ivns1abp, Glul, Plat, Hp1bp3, Btg2, Chkb, Fbxw5, Tfrc,
Rnaset2, Osgin1, Eps8, Gk, Ehhadh, Pnpla2, Rpl23, Spsb1, Sulf2, Asxl1, Acadl, Fuca1, Rab17, Klf6, Sod2, Tmem82, Pecr, Ier2, Lsm5, Sec23b, Cpt1a, C1qa, Bag3, Col4a1, Rps11,
Glyatl2, Ugdh, Fcgr3a, Nedd4l, Hdip1, Pbld1, Plac8, C1qb, Palm2akap2, Suclg1, Vnn1, Tgm2, Adamts1, Npc2, LOC120102456, RGD1561181, Esam, Rhoc, Prodh1, Rarres2, Fcgrt, Cebpd, Rps6, Clec4a3, Nlgn2,
Crem, Mmp2, Psmc1, C1qbp, Pigr, Spp1, Akap17a, Tsc22d1, Fkbp5, Chmp5, Cryab, Tmed2, Ndufb11, Rpl6, Ppp4r3a, Vim, Etnk1, Cdv3l1, Sdf4, Vmp1, Tent4b, Sod1, Lamp2, Zfp354a, Rnf128,
Junb, Cp, B3galnt1, Mag, Hadh, Per1, Rbm8a, Stat3, Lmcd1, Gadd45a, Rps3a, Ifrd1, C1qc, Tnfrsf12a, Bex3, Cd74, Faap24, Fhl1, Lcn2, Gsr, RT1-Da, Shmt2, Pnrc1, Rps15, Acsl1,
Calm2, Aif1, Fgl2, Tyrobp, Slc38a3, Gem, Prps1, Lrpap1, Zfp36l2, Psma5, Eif3h, Ppp1cb, Ctsd, Tmem150a, Tuba1b, Ndfip1, Sult1a1, Kmo, Pmpca, Cd14, Chd1l, Stradb, Sptbn1, Pld2, Pawr,
Dpp4, Lamp1, Retsat, Hadhb, Tsc22d3, Eif4a1, Depp1, Hspa5, Gclm, Mrps30, Cubn, Atp1b1, Acox1, Zfp36l1, Ldhal1, Ccn2, Eci3, Perp, Glod5, Cxcl11, Dcn, Zc3h15-ps3, Acadm, Akr7a3, Zfp36,
Cd63, Dusp5, Ndrg1, Comt, Gpx2, Adora3, Serping1, Ren, Serpina3n, Id1, Hnrnpm, Cxcl1, Sdcbp, Alox15, Nr1h4, Guk1, Decr1, Ghdc, Rpl10a, Txnip, Wls, Irf2bpl, Pabir1, LOC120101643, Hand1,
Tmem176a, Scn4a, G6pc1, Atf3, Use1, Manf, Hmga2, Lypla2, F3, Dstn, Acaa2, Hsd17b10, Rai14, Anxa1, Adh1c, Nptxr, Klf4, Resf1, Ppcs, Pck1, Ctsl, Itprid2, Rps8, Lgals3, Acsl3,
Npm1, Dapk1, Smim7, Dnajb9, Mrfap1, Rbm39, C1h11orf58, Hnrnpa1, Anapc2, Nfe2l2, Tmem252, Odc1, Kcna2, Ubald1, Mgp, Ifngr1, Rps19, Timm8a1, Tmed9, Rhcg, Rapgef5, Ripk4, Pcsk7, St3gal6, Tpm4,
Rpl12, Ptcd3, Egr2, Hspa8, Cnn3, Rps5, RT1-DMb, Ephx2, Med1, Acsl4, Ndel1, Smad5, Tpt1, Gstp1, Acp5, Ccl2, Ube2b, Fos, Tagln2, Rps20, Snx5

Down-regulated or lower (279):
Aadat, Abhd14b, Abhd17c, Acsm2, Acss2, Acta2, Acy1, Adi1, Adss2, Agxt2, Ak3, Akr1a1, Aldh6a1, Amfr, Anapc5, Ankmy2, Ankrd10, Anpep, Arhgdib, Arl2bp, Asic3, Aspa, Atp5f1c, Atp5f1d, Atp5mc3,
Atp5pb, Atp5po, Atp6v0b, Atp6v0e2, Atp6v1c1, Atrnl1, Babam2, Bckdhb, Bckdk, Bdh2, Bkgd, Bnip3l, Bri3, Btf3, C13h1orf115, C18h18orf32, Calb1, Calml4, Ccdc47, Cdc42, Cdo1, Cela1, Ces1c, Chordc1, Cisd1,
Cln6, Cltrn, Cmbl, Cmpk1, Cndp1, Cnpy3, Coa5, Col6a3, Cops9, Cotl1, Cox14, Cox5a, Crtap, Crym, Cryz, Cstb, Ctsh, Cul3, Cxcl12, Cxxc5, Cycs, Cyp4a8, Dao, Dcxr, Defb1,
Degs1, Dgkg, Dio1, Dnpep, Dohh, Dpp7, Dpys, Dram2, Dus1l, Dusp7, Echs1, Eef1b2, Eef2, Egf, Ei24, Eif4g2, Eln, Elovl1, Enpep, Entpd4, Erp29, Espn, Ezr, Fads1, Fahd2a,
Fam120a, Farsb, Fbh1, Fbln5, Fbp1, Fbxo9, Fmo1, Folr1, Fth1, Fuom, Fxyd2, G0s2, Galnt11, Gatm, Gbe1, Gc, Gclc, Gng13, Gnpnat1, Grhpr, Gsta2, Gucy1b2, Hao2, Hbs1l, Hdac6,
Hmgn1, Hnmt, Hoga1, Hsbp1, Hsd11b2, Iah1, Igfbp5, Igsf11, Immt, Inmt, Itm2c, Kdelr1, Kgd4, Khk, Kiaa1191, Kifc1, Kmt5a, Krt7, Lactb2, Laptm4b, Larp4b, Ldhd, LOC103690178, LOC302085, LOC685548,
LOC690109, Lrp2, Ltbp4, Luc7l2, Lypla1, Mat2b, Mbd3, Me1, Micos10, Mier1, Mpc1, Mpst, Mrpl15, Mrpl16, Mrpl28, Mrpl53, Mrps16, Mrps25, Mrps33, Mrps7, Msrb1, Mtarc2, Mtch2, Nap1l4, Ncbp1,
Ndufa3, Ndufb7, Ndufs7, Nedd4, Nid2, Nit1, Nit2, Nr2f2, Nrep, Nudt16l1, Pacc1, Pah, Park7, Pdcd6ip, Pfdn1, Pfdn5, Pgam1, Pgap6, Phb2, Pkig, Plau, Plcg1, Pole4, Ppp1ca, Prkra,
Prodh2, Prph, Psmd2, Psmg1, Psph, Pth2r, PTHR1, Pts, Pyroxd2, Rab29, Rbis, Rbpms2, Rexo2, Rnf10, Rpl35a, Rpl39, Rps17, S100a16, Sae1, Scnm1, Scoc, Sdhb, Sdhd, Septin4, Serf2,
Sesn1, Slc17a5, Slc22a1, Slc22a18, Slc22a2, Slc25a10, Slc25a3, Slc25a33, Slc2a5, Slc35b3, Slc37a4, Slc3a1, Slc6a8, Slc7a12, Slco1a1, Sostdc1, Sparc, Spats2, Spp2, Srrm2, Stmn1, Stmp1, Sub1, Sult1c2a, Sumo3,
Swi5, Sypl1, Tbca, Tff3, Timm21, Tmem11, Tmem126a, Tmem147, Tmem204, Tmem223, Tmem256, Tmem50b, Tmlhe, Trappc1, Trim28, Tspan3, Tst, Tubb4b, Ube2z, Ubxn6, Umod, Uqcc2, Uqcrc2, Uqcrh, Vdac3,
Vps29, Wbp2, Xylb, Zfp746
